Organism: Homo sapiens
Source: DSigDB
Evidence: expression signature from Connectivity Map microarrays

Down in HL60 cells (1):
CTSZ

Up in HL60 cells (1):
- EPAS1 (endothelial PAS domain protein 1)

Down in PC3 cells (1):
PSME4

Compound: lymecycline
